Organism: Homo sapiens
Source: Harmonizome dataset CM4AI KOLF21J CRISPRi Gene Perturbation Atlas
Set type: gene perturbation
Association: gene-gene perturbation associations by differential expression of gene A following perturbation of gene B
Measurement: gene expression by RNA-seq

Increased expression (238):
AGTR1 PAX6 TUBB1 GABRA6 SHCBP1L MYCT1 BIRC3 THRSP HAS1 C9orf152 KCNJ4 MTTP HBA1 LY86 LAX1 SLC6A1 TMEM176B SLC35G5 PGBDF HYAL4 SIRPB1 SLC25A41 LCN10 FABP12 PRSS36
NR4A3 TECTB FGF7 CCDC83 PFKFB1 EN1 NR2F2 OR5A1 FXYD3 TMEM132C NWD2 HIC1 GAGE12J NUDT18 BFSP2 ATOH7 BMP3 MYO1G ZAP70 GRP NMUR1 WFDC13 CIMIP2B H2BC1 PHF24
IRAG2 ERVW-1 SULT1B1 GIPC3 CAPN9 RD3 DNAAF1 ASDURF MAB21L4 RTL9 C17orf113 LOC124902436 CD8B2 H4C15 SERTM2 ELOA2 WDR97 RTL5 JAML PKD2L1 TNFSF8 RDH8 SPMAP2L OR7C1 CLEC3A
NXPE1 ZBTB16 PTPRH FOXD1 ELAVL4 WEE2 OLAH NPIPB9 OR11A1 WNT16 PCP4L1 KHDC1L GATA4 OSTN GDF7 FGFBP1 UTS2 RGS21 XPNPEP2 ZC2HC1B HCRT GPR50 KIF4B C2CD4A DBX2
PTGDR IL40 TEKT2 ZNF843 HK3 POU3F2 PAGE2B LY96 HTR1B B4GALNT2 PRSS37 CMTM2 TTC9B ZNF541 GPR12 POF1B ADAM7 TRADD CYP8B1 ARHGAP20 RSAD2 C16orf78 FNDC8 GRIN1 TFAP2A
TFAP2B CGB7 OR9Q1 FEZF2 CYP4Z1 RNF224 ABRA TGM5 CXorf58 TRAF3IP3 ANGPTL6 GPRC5A NKPD1 GPR179 RAB7B RIIAD1 ASCL1 ITGAM MAP4K1 PASD1 PITX2 TGM1 C10orf105 CLEC4A CTSF
LYZ SLC28A1 RTN4RL1 SLC51B CYP2J2 TAGAP OR2H2 TMEM31 LY6G5C LY6G6D FAIM2 TEX35 DNAI2 OR6A2 EMC3 GLRA1 ADCY10 KRT38 MAP3K13 ARPC5 ATAD2B CCDC22 MAX IAPP TMED2
GDE1 PLIN4 TRPV3 ACTA1 LDB3 ILKAP NPLOC4 LAMTOR4 DSCC1 PIK3CD ACAP1 MAPK1IP1L ANKRD28 BCL10 RAPH1 GCC1 ZMIZ1 DLAT PPIL2 C3 HECTD1 UBXN7 TAFA3 P2RY8 NPM2
RAB14 VANGL1 RAB9B VIPR2 ZNF830 CDH12 CACTIN NIBAN2 ERN2 HAPLN1 UNC5CL PPM1N KIAA1328 TFB1M MKNK2 PAF1 ABAT SFXN5 GSTK1 FADS3 SMARCD1 IRF2BP1 ATG4C MEPCE UQCC3
SIPA1L2 PTPN5 CPSF6 ZFYVE19 NTMT1 CCT7 WWC1 RASSF3 CCNDBP1 C19orf81 ZNF668 SHC2 SKIC2

Decreased expression (109):
- PHOX2A (paired like homeobox 2A)
- REC114 (REC114 meiotic recombination protein)
- LEF1 (lymphoid enhancer binding factor 1)
- CDH15 (cadherin 15)
- KYNU (kynureninase)
- THPO (thrombopoietin)
- PYDC1 (pyrin domain containing 1)
- ERICH6B (glutamate rich 6B)
- ZNF99 (zinc finger protein 99)
- DNAJB7 (DnaJ heat shock protein family (Hsp40) member B7)
- ARSI (arylsulfatase family member I)
- KRT7 (keratin 7)
- ACTR3C (actin related protein 3C)
- GJB5 (gap junction protein beta 5)
- MEIG1 (meiosis/spermiogenesis associated 1)
- CHRDL2 (chordin like 2)
- VXN (vexin)
- LRRC63 (leucine rich repeat containing 63)
- TSPAN16 (tetraspanin 16)
- STYXL2 (serine/threonine/tyrosine interacting like 2)
- SLC25A34 (solute carrier family 25 member 34)
- SLC38A3 (solute carrier family 38 member 3)
- TMOD1 (tropomodulin 1)
- CD8A (CD8 subunit alpha)
- RNF222 (ring finger protein 222)
- ACOX2 (acyl-CoA oxidase 2)
- EMILIN1 (elastin microfibril interfacer 1)
- TNS1-AS1 (TNS1 antisense RNA 1)
- KDM6B (lysine demethylase 6B)
- SGCZ (sarcoglycan zeta)
- C3orf18 (chromosome 3 open reading frame 18)
- MYL12B (myosin light chain 12B)
- NR6A1 (nuclear receptor subfamily 6 group A member 1)
- COL4A6 (collagen type IV alpha 6 chain)
- HMGN4 (high mobility group nucleosomal binding domain 4)
- CAND1 (cullin associated and neddylation dissociated 1)
- SNTB2 (syntrophin beta 2)
- FMO5 (flavin containing dimethylaniline monoxygenase 5)
- ZNF835 (zinc finger protein 835)
- SCART1 (scavenger receptor family member expressed on T cells 1)
- SLC49A3 (solute carrier family 49 member 3)
- NUTM1 (NUT midline carcinoma family member 1)
- EQTN (equatorin)
- MYD88 (MYD88 innate immune signal transduction adaptor)
- F10 (coagulation factor X)
- RITA1 (RBPJ interacting and tubulin associated 1)
- ARID4A (AT-rich interaction domain 4A)
- PRP4K (pre-mRNA processing factor kinase PRP4K)
- SEC11A (SEC11 homolog A, signal peptidase complex subunit)
- FAM8A1 (family with sequence similarity 8 member A1)
- PURB (purine rich element binding protein B)
- BOD1 (biorientation of chromosomes in cell division 1)
- NAALADL1 (N-acetylated alpha-linked acidic dipeptidase like 1)
- ATP2B2 (ATPase plasma membrane Ca2+ transporting 2)
- PDCD2 (programmed cell death 2)
- FUBP1 (far upstream element binding protein 1)
- TYW1 (tRNA-yW synthesizing protein 1 homolog)
- MIA2 (MIA SH3 domain ER export factor 2)
- FAM20C (FAM20C golgi associated secretory pathway kinase)
- CLCN4 (Cl-/H+ antiporter 4)
- BCAP31 (B cell receptor associated protein 31)
- DUSP22 (dual specificity phosphatase 22)
- MAGEA4 (MAGE family member A4)
- MPPED1 (metallophosphoesterase domain containing 1)
- HTR1A (5-hydroxytryptamine receptor 1A)
- OTUD7A (OTU deubiquitinase 7A)
- TYW3 (tRNA-yW synthesizing protein 3 homolog)
- GNG11 (G protein subunit gamma 11)
- E2F1 (E2F transcription factor 1)
- SLC9A1 (solute carrier family 9 member A1)
- IFT81 (intraflagellar transport 81)
- IL6ST-DT (IL6ST divergent transcript)
- RGPD6 (RANBP2 like and GRIP domain containing 6)
- NUDT7 (nudix hydrolase 7)
- ZFP82 (ZFP82 zinc finger protein)
- CBX4 (chromobox 4)
- ZNF350 (zinc finger protein 350)
- HDGF (heparin binding growth factor)
- ORC4 (origin recognition complex subunit 4)
- UPK2 (uroplakin 2)
- NRXN1 (neurexin 1)
- ZNF517 (zinc finger protein 517)
- ETFBKMT (electron transfer flavoprotein subunit beta lysine methyltransferase)
- JAG1 (jagged canonical Notch ligand 1)
- KHNYN (KH and NYN domain containing)
- NME8 (NME/NM23 family member 8)
- CASP10 (caspase 10)
- WDR47 (WD repeat domain 47)
- CKAP5 (cytoskeleton associated protein 5)
- NCLN (nicalin)
- L3HYPDH (trans-L-3-hydroxyproline dehydratase)
- ORC5 (origin recognition complex subunit 5)
- NRXN3 (neurexin 3)
- HNRNPAB (heterogeneous nuclear ribonucleoprotein A/B)
- ZSCAN12 (zinc finger and SCAN domain containing 12)
- TEAD2 (TEA domain transcription factor 2)
- LRRC49 (leucine rich repeat containing 49)
- MTUS1 (microtubule associated scaffold protein 1)
- ANXA6 (annexin A6)
- SNRPD2 (small nuclear ribonucleoprotein D2 polypeptide)
- GPSM2 (G protein signaling modulator 2)
- ADCK5 (aarF domain containing kinase 5)
- NDUFB11 (NADH:ubiquinone oxidoreductase subunit B11)
- DMAC2L (distal membrane arm assembly component 2 like)
- RUNX1 (RUNX family transcription factor 1)
- MIEF1 (mitochondrial elongation factor 1)
- STAT3 (signal transducer and activator of transcription 3)
- LRRC42 (leucine rich repeat containing 42)
- FRMD4B (FERM domain containing 4B)

Set: FSBP
fibrinogen silencer binding protein.  (NCBI Entrez Gene Database, 100861412)
